Organism: Homo sapiens
Source: Enrichr library LINCS L1000 Chem Pert
Set type: genes differentially expressed after treatment with a drug or compound
Resource: https://clue.io/

Up-regulated or higher (88):
FAM117A, GCLC, ALDOC, PLCB1, ENO2, CAPG, EPHX1, LGALS8, HOPX, SLAMF1, GSTA4, TP63, KRT6A, HPGD, NQO1, VDAC1, ASS1, CCL5, MLPH, SEL1L3, GPNMB, LRBA, CHI3L1, ID4, GSE1,
TPST2, PRR5, TTC39A, CDH1, CDH3, SERPINI1, CYP1B1, SELENBP1, SLC67A1, OLFM4, MTSS1, RXRA, GJA1, CCL4, RBM47, LPL, SFN, DMXL1, SERPINB2, DHDDS, ALOX5AP, SELENOP, CEACAM5, SQOR, PLPP3,
TFF3, FEZ1, GPX2, FXYD3, P2RX4, AKR1C2, JARID2, TSKU, MPPED2, KLRK1, PTPN6, RAP1GAP, AKR1C1, NRIP1, CAST, TRIM16, DSP, NRN1, AKR1C3, CES1, TNFSF10, ATP11B, FCGBP, TIPARP, CD14,
AZGP1, S100A14, CTSD, ENPP2, APOD, SLC6A8, PBX1, GNLY, CA12, ALDH3A2, COLEC12, SPP1, SPON2

Down-regulated or lower (48):
AKAP12, AXL, BTG3, CAB39, CCL2, CCN1, CDCA4, CKLF, COL10A1, CTNNAL1, CXCL14, DKK1, FANCI, FKBP14, HELLS, HOXC6, HSPA8, HSPH1, IARS2, IL6ST, JPT1, KHDRBS3, KRT7, LIMCH1, LOXL2,
MAL, MSLN, MT1F, MT2A, MYLK, NGRN, NNMT, NOLC1, NUP93, ODC1, RFC5, RGS4, RPS11, SDHB, SEH1L, SERPINE1, SGK1, TAF1D, TFPI2, THBS1, TPM1, TXNDC9, ZBTB18

Set: LJP005 A549 24H-WH-4-025-3.33
